Insoluble Proteins In The Brains Of Q175 Mice PMID31138642
Homo sapiens, Enrichr library HDSigDB Human 2021

Study: PMID:31138642
Set type: gene signatures collected for Huntington's disease research
Resource: https://www.hdinhd.org/

Genes (54):
- ACIN1 (apoptotic chromatin condensation inducer 1)
- ADGRA1 (adhesion G protein-coupled receptor A1)
- AHCTF1 (AT-hook containing transcription factor 1)
- APC (APC regulator of Wnt signaling pathway)
- BAG3 (BAG cochaperone 3)
- CCSAP (centriole, cilia and spindle associated protein)
- CNNM1 (cyclin and CBS domain divalent metal cation transport mediator 1)
- CNNM2 (cyclin and CBS domain divalent metal cation transport mediator 2)
- COL18A1 (collagen type XVIII alpha 1 chain)
- CRACD (capping protein inhibiting regulator of actin dynamics)
- DBT (dihydrolipoamide branched chain transacylase E2)
- DDX21 (DExD-box helicase 21)
- DEK (DEK proto-oncogene)
- DES (desmin)
- DMWD (DM1 locus, WD repeat containing)
- EHD1 (EH domain containing 1)
- EIF1B (eukaryotic translation initiation factor 1B)
- EIF4G1 (eukaryotic translation initiation factor 4 gamma 1)
- ELFN1 (extracellular leucine rich repeat and fibronectin type III domain containing 1)
- FAM168A (family with sequence similarity 168 member A)
- FSD1 (fibronectin type III and SPRY domain containing 1)
- GAN (gigaxonin)
- GAR1 (GAR1 ribonucleoprotein)
- GRAMD1B (GRAM domain containing 1B)
- GRID2 (glutamate ionotropic receptor delta type subunit 2)
- HNRNPUL1 (heterogeneous nuclear ribonucleoprotein U like 1)
- LACTB (lactamase beta)
- LAMB1 (laminin subunit beta 1)
- LSM8 (LSM8 homolog, U6 small nuclear RNA associated)
- MOCS3 (molybdenum cofactor synthesis 3)
- NEXN (nexilin F-actin binding protein)
- PALD1 (phosphatase domain containing paladin 1)
- PARP1 (poly(ADP-ribose) polymerase 1)
- PREPL (prolyl endopeptidase like)
- PRP4K (pre-mRNA processing factor kinase PRP4K)
- RAD21 (RAD21 cohesin complex component)
- RBM22 (RNA binding motif protein 22)
- SCRIB (scribble planar cell polarity protein)
- SMARCA5 (SNF2 related chromatin remodeling ATPase 5)
- SMC1A (structural maintenance of chromosomes 1A)
- SMC3 (structural maintenance of chromosomes 3)
- STAG2 (STAG2 cohesin complex component)
- SUN1 (Sad1 and UNC84 domain containing 1)
- SYNM (synemin)
- TNS2 (tensin 2)
- TNS3 (tensin 3)
- TRIP12 (thyroid hormone receptor interactor 12)
- USP11 (ubiquitin specific peptidase 11)
- USP12 (ubiquitin specific peptidase 12)
- USP39 (ubiquitin specific peptidase 39)
- USP46 (ubiquitin specific peptidase 46)
- VWA1 (von Willebrand factor A domain containing 1)
- ZNF512 (zinc finger protein 512)
- ZNF638 (zinc finger protein 638)
